BRD-K42486494
Homo sapiens, Harmonizome dataset LINCS L1000 CMAP Chemical Perturbation Consensus Signatures

Set type: small molecule perturbation
Association: gene-small molecule associations by differential expression of gene following small molecule perturbation
Measurement: gene expression by L1000 assay

Increased expression (6):
- GPATCH8 (G-patch domain containing 8)
- MRPS16 (mitochondrial ribosomal protein S16)
- BEX4 (brain expressed X-linked 4)
- NDUFC1 (NADH:ubiquinone oxidoreductase subunit C1)
- SRSF6 (serine and arginine rich splicing factor 6)
- AFDN-DT (AFDN divergent transcript)

Decreased expression (5):
TXNDC9, NFATC3, NUP85, FABP3, RAB3GAP1
